GSE41203 2Vs8Wk NonObeseDiab Mm Chip Islets
Homo sapiens, Enrichr library Diabetes Perturbations GEO 2022

Study: GSE41203
Set type: genes differentially expressed in disease samples or models against controls
Resource: https://appyters.maayanlab.cloud/#/Gene_Expression_T2D_Signatures

Up-regulated or higher (190):
ACAA2, ACADL, ACOT1, ADAMTS1, ADAMTS9, ADCK1, AGR2, ALDH1A1, AMMECR1, ANGPT1, ANGPTL4, ANKRD1, APLNR, APOC1, ARHGAP11A, ARHGAP28, ARHGDIG, ASPM, ATF3, BCHE, BMPR1B, BPGM, BTG2, BUB1, CACHD1,
CAPN6, CCDC141, CCKBR, CCNB1, CD36, CDC42EP1, CDCA8, CDK1, CENPA, CHAD, CKS2, CLIC6, CSRNP1, CXCL2, CYBA, DCN, DCTD, DCTPP1, DRAM1, E2F8, EGR1, EGR2, EID3, ENTPD1, EPHA1,
ERRFI1, ETV5, FABP4, FABP5, FAM13A, FBL, FIGN, FKBP10, FMO2, FOS, FOSB, FSTL1, FXYD1, GALK1, GATA4, GCNT1, GDF15, GEM, GINS1, GLS2, GNA14, GPC3, GRHL2, GSTA4, GSTT2,
HIGD1A, HMGB2, HMGCS2, HMMR, HOMER2, ID2, IER2, IER3, IFRD1, IGF1, IGF2, IL22RA1, IMPDH2, ISLR, ITGA6, ITIH5, ITM2A, JUN, JUNB, KCNQ5, KIF11, KIT, KLF6, KRT18, KRT19,
KRT20, KRT23, KRT8, LFNG, LMO4, LUM, MADCAM1, MAFF, MARCKSL1, MCM4, MECOM, MFAP4, MGAT4A, MGST1, MIA, MIDN, MLF1, MME, MMP15, MOSPD1, MPZL2, MRTO4, MYC, MYO16, NASP,
NCCRP1, NFIB, NHP2, NPAS4, NPHS1, NR4A1, NR4A2, NR5A2, NREP, OAT, ODC1, PARM1, PDE4D, PDK4, PENK, PGA5, PIPOX, PM20D1, PPP1R14B, PPP1R15A, PSAT1, PTER, PTGER4, PTGES3L, PTGR1,
PTN, PTPN3, PURB, RARRES1, RBM3, RDM1, REST, RHOB, RND3, RPL12, RPL14, SEMA5A, SERPINA6, SERPINE2, SLC16A1, SLC1A5, SLC28A3, SLC38A1, SLC7A11, SMAD3, SOSTDC1, SPC24, SRD5A1, STAT4, STK17B,
STRA6, TAF1D, TGIF1, TINAG, TMEM45A, TMEM47, TSPAN1, TSPAN6, TST, TTPA, UBE2C, VSIG2, ZFP36, ZFP36L1, ZYX

Down-regulated or lower (127):
- ABCG4 (ATP binding cassette subfamily G member 4)
- AIF1 (allograft inflammatory factor 1)
- AIM2 (absent in melanoma 2)
- ARHGDIB (Rho GDP dissociation inhibitor beta)
- ART1 (ADP-ribosyltransferase 1)
- ASB11 (ankyrin repeat and SOCS box containing 11)
- B2M (beta-2-microglobulin)
- C1QB (complement C1q B chain)
- C1QC (complement C1q C chain)
- C3 (complement C3)
- C4B (complement C4B (Chido/Rodgers blood group))
- CCL19 (C-C motif chemokine ligand 19)
- CCL5 (C-C motif chemokine ligand 5)
- CCL8 (C-C motif chemokine ligand 8)
- CCR5 (C-C motif chemokine receptor 5)
- CD2 (CD2 molecule)
- CD3D (CD3 delta subunit of T-cell receptor complex)
- CD3G (CD3 gamma subunit of T-cell receptor complex)
- CD52 (CD52 molecule)
- CD53 (CD53 molecule)
- CD74 (CD74 molecule)
- CHRM4 (cholinergic receptor muscarinic 4)
- CLEC12A (C-type lectin domain family 12 member A)
- CORO1A (coronin 1A)
- CTSS (cathepsin S)
- CXCL13 (C-X-C motif chemokine ligand 13)
- CXCL9 (C-X-C motif chemokine ligand 9)
- CYBB (cytochrome b-245 beta chain)
- CYP39A1 (cytochrome P450 family 39 subfamily A member 1)
- CYSRT1 (cysteine rich tail 1)
- DAPL1 (death associated protein like 1)
- DENND4A (DENN domain containing 4A)
- DNASE1L3 (deoxyribonuclease 1L3)
- EVA1C (eva-1 homolog C)
- FAM135B (family with sequence similarity 135 member B)
- FAM78B (family with sequence similarity 78 member B)
- FAT3 (FAT atypical cadherin 3)
- FCER1G (Fc epsilon receptor Ig)
- FFAR1 (free fatty acid receptor 1)
- FGL2 (fibrinogen like 2)
- GAL (galanin and GMAP prepropeptide)
- GBP2 (guanylate binding protein 2)
- GBP4 (guanylate binding protein 4)
- GGH (gamma-glutamyl hydrolase)
- GOLT1A (golgi transport 1A)
- GP2 (glycoprotein 2)
- GPR171 (G protein-coupled receptor 171)
- GPX2 (glutathione peroxidase 2)
- GRIN1 (glutamate ionotropic receptor NMDA type subunit 1)
- GRP (gastrin releasing peptide)
- GTF3C2 (general transcription factor IIIC subunit 2)
- HAPLN4 (hyaluronan and proteoglycan link protein 4)
- ICA1L (islet cell autoantigen 1 like)
- IDUA (alpha-L-iduronidase)
- IFNA2 (interferon alpha 2)
- IL18BP (interleukin 18 binding protein)
- ITIH4 (inter-alpha-trypsin inhibitor heavy chain 4)
- JCHAIN (joining chain of multimeric IgA and IgM)
- KCNH6 (potassium voltage-gated channel subfamily H member 6)
- KCNRG (potassium channel regulator)
- KLRD1 (killer cell lectin like receptor D1)
- KRTAP5-3 (keratin associated protein 5-3)
- KRTAP6-1 (keratin associated protein 6-1)
- LAPTM5 (lysosomal protein transmembrane 5)
- LCAT (lecithin-cholesterol acyltransferase)
- LDHD (lactate dehydrogenase D)
- LY86 (lymphocyte antigen 86)
- LY9 (lymphocyte antigen 9)
- MAT1A (methionine adenosyltransferase 1A)
- MPEG1 (macrophage expressed 1)
- MYO18B (myosin XVIIIB)
- NKG7 (natural killer cell granule protein 7)
- NLRC5 (NLR family CARD domain containing 5)
- NMNAT2 (nicotinamide nucleotide adenylyltransferase 2)
- NPAS2 (neuronal PAS domain protein 2)
- NQO1 (NAD(P)H quinone dehydrogenase 1)
- NTRK2 (neurotrophic receptor tyrosine kinase 2)
- OAS2 (2'-5'-oligoadenylate synthetase 2)
- OXTR (oxytocin receptor)
- P2RY14 (purinergic receptor P2Y14)
- PARP14 (poly(ADP-ribose) polymerase family member 14)
- PARVG (parvin gamma)
- PHYHIP (phytanoyl-CoA 2-hydroxylase interacting protein)
- PIK3CG (phosphatidylinositol-4,5-bisphosphate 3-kinase catalytic subunit gamma)
- PLA2G1B (phospholipase A2 group IB)
- PLAC8 (placenta associated 8)
- PLD4 (phospholipase D family member 4)
- PNLIP (pancreatic lipase)
- PPIC (peptidylprolyl isomerase C)
- PRKCH (protein kinase C eta)
- PRLR (prolactin receptor)
- PROM2 (prominin 2)
- PSMB8 (proteasome 20S subunit beta 8)
- PSMB9 (proteasome 20S subunit beta 9)
- PTPRC (protein tyrosine phosphatase receptor type C)
- PYHIN1 (pyrin and HIN domain family member 1)
- RANBP3L (RAN binding protein 3 like)
- RHO (rhodopsin)
- ROBO2 (roundabout guidance receptor 2)
- RTP4 (receptor transporter protein 4)
- S100A4 (S100 calcium binding protein A4)
- S100A6 (S100 calcium binding protein A6)
- SERPING1 (serpin family G member 1)
- SFRP5 (secreted frizzled related protein 5)
- SLC10A4 (solute carrier family 10 member 4)
- SLC2A6 (solute carrier family 2 member 6)
- SLC43A2 (solute carrier family 43 member 2)
- SNCG (synuclein gamma)
- STAT1 (signal transducer and activator of transcription 1)
- SZT2 (SZT2 subunit of KICSTOR complex)
- TACR1 (tachykinin receptor 1)
- TBXA2R (thromboxane A2 receptor)
- TMEM130 (transmembrane protein 130)
- TMEM59L (transmembrane protein 59 like)
- TMEM61 (transmembrane protein 61)
- TRDN (triadin)
- TYROBP (transmembrane immune signaling adaptor TYROBP)
- UBD (ubiquitin like modifier D)
- VCAM1 (vascular cell adhesion molecule 1)
- VIP (vasoactive intestinal peptide)
- VWA3B (von Willebrand factor A domain containing 3B)
- VWA5B2 (von Willebrand factor A domain containing 5B2)
- WFDC11 (WAP four-disulfide core domain 11)
- WNT4 (Wnt family member 4)
- XCL1 (X-C motif chemokine ligand 1)
- XCR1 (X-C motif chemokine receptor 1)
- ZDHHC22 (zDHHC palmitoyltransferase 22)
